CPC006 HT29 6H-bjm-ctd2-9-10.0
Homo sapiens, Enrichr library LINCS L1000 Chem Pert

Set type: genes differentially expressed after treatment with a drug or compound
Resource: https://clue.io/

Up-regulated or higher (107):
- AAK1 (AP2 associated kinase 1)
- AASS (aminoadipate-semialdehyde synthase)
- ABI2 (abl interactor 2)
- ACSF2 (acyl-CoA synthetase family member 2)
- ACTB (actin beta)
- ADCY2 (adenylate cyclase 2)
- ADCYAP1 (adenylate cyclase activating polypeptide 1)
- ADH5 (alcohol dehydrogenase 5 (class III), chi polypeptide)
- ADRA2B (adrenoceptor alpha 2B)
- ALDH18A1 (aldehyde dehydrogenase 18 family member A1)
- ANP32A (acidic nuclear phosphoprotein 32 family member A)
- AP2S1 (adaptor related protein complex 2 subunit sigma 1)
- APOE (apolipoprotein E)
- ARHGEF3 (Rho guanine nucleotide exchange factor 3)
- ARID5A (AT-rich interaction domain 5A)
- ARIH2 (ariadne RBR E3 ubiquitin protein ligase 2)
- ASB4 (ankyrin repeat and SOCS box containing 4)
- ASRGL1 (asparaginase and isoaspartyl peptidase 1)
- ATP2B1 (ATPase plasma membrane Ca2+ transporting 1)
- BAHCC1 (BAH domain and coiled-coil containing 1)
- BAP1 (BRCA1 associated deubiquitinase 1)
- BNC2 (basonuclin zinc finger protein 2)
- BORCS6 (BLOC-1 related complex subunit 6)
- C2CD5 (C2 calcium dependent domain containing 5)
- C5 (complement C5)
- CAPN10 (calpain 10)
- CCDC144A (coiled-coil domain containing 144A)
- CCDC91 (coiled-coil domain containing 91)
- CCL25 (C-C motif chemokine ligand 25)
- CD244 (CD244 molecule)
- CD40 (CD40 molecule)
- CDC14A (cell division cycle 14A)
- CDH3 (cadherin 3)
- CDHR1 (cadherin related family member 1)
- CENPS (centromere protein S)
- CEP76 (centrosomal protein 76)
- CFAP68 (cilia and flagella associated protein 68)
- CFH (complement factor H)
- CHRNA9 (cholinergic receptor nicotinic alpha 9 subunit)
- CLOCK (clock circadian regulator)
- COL8A2 (collagen type VIII alpha 2 chain)
- CORIN (corin, serine peptidase)
- CPD (carboxypeptidase D)
- CPS1 (carbamoyl-phosphate synthase 1)
- CTBP1 (C-terminal binding protein 1)
- CXCL9 (C-X-C motif chemokine ligand 9)
- CYP2W1 (cytochrome P450 family 2 subfamily W member 1)
- DCAF10 (DDB1 and CUL4 associated factor 10)
- DDX28 (DEAD-box helicase 28)
- DICER1 (dicer 1, ribonuclease III)
- DNAH9 (dynein axonemal heavy chain 9)
- DNAI2 (dynein axonemal intermediate chain 2)
- DRD2 (dopamine receptor D2)
- DYNC2LI1 (dynein cytoplasmic 2 light intermediate chain 1)
- EDEM3 (ER degradation enhancing alpha-mannosidase like protein 3)
- ENTREP3 (endosomal transmembrane epsin interactor 3)
- ERLIN1 (ER lipid raft associated 1)
- ESR1 (estrogen receptor 1)
- FBXL12 (F-box and leucine rich repeat protein 12)
- FBXO9 (F-box protein 9)
- FOXF1 (forkhead box F1)
- FOXI1 (forkhead box I1)
- FOXRED2 (FAD dependent oxidoreductase domain containing 2)
- GABRA3 (gamma-aminobutyric acid type A receptor subunit alpha3)
- GPC1 (glypican 1)
- GRID2 (glutamate ionotropic receptor delta type subunit 2)
- GRIK1 (glutamate ionotropic receptor kainate type subunit 1)
- GZMA (granzyme A)
- HEY1 (hes related family bHLH transcription factor with YRPW motif 1)
- HLA-C (major histocompatibility complex, class I, C)
- HLF (HLF transcription factor, PAR bZIP family member)
- HSD17B11 (hydroxysteroid 17-beta dehydrogenase 11)
- INHBE (inhibin subunit beta E)
- IVNS1ABP (influenza virus NS1A binding protein)
- JUN (Jun proto-oncogene, AP-1 transcription factor subunit)
- KIF5C (kinesin family member 5C)
- MAIP1 (matrix AAA peptidase interacting protein 1)
- MNAT1 (MNAT1 component of CDK activating kinase)
- MVB12B (multivesicular body subunit 12B)
- NOP14-AS1 (NOP14 antisense RNA 1)
- NPHP4 (nephrocystin 4)
- PAX4 (paired box 4)
- PKP3 (plakophilin 3)
- PLCE1 (phospholipase C epsilon 1)
- PPARG (peroxisome proliferator activated receptor gamma)
- PPFIBP2 (PPFIB scaffold protein 2)
- PRKAG2 (protein kinase AMP-activated non-catalytic subunit gamma 2)
- PSMD6 (proteasome 26S subunit, non-ATPase 6)
- PTGDR (prostaglandin D2 receptor)
- PWP1 (PWP1 homolog, endonuclein)
- RBM15B (RNA binding motif protein 15B)
- RRN3 (RNA polymerase I transcription factor RRN3)
- SNCA (synuclein alpha)
- SPACA9 (sperm acrosome associated 9)
- STX1A (syntaxin 1A)
- STXBP2 (syntaxin binding protein 2)
- SYK (spleen associated tyrosine kinase)
- TAX1BP1 (Tax1 binding protein 1)
- TCERG1 (transcription elongation regulator 1)
- TLCD3A (TLC domain containing 3A)
- TM9SF3 (transmembrane 9 superfamily member 3)
- TRIM13 (tripartite motif containing 13)
- UBE2C (ubiquitin conjugating enzyme E2 C)
- UBQLN2 (ubiquilin 2)
- VAV3 (vav guanine nucleotide exchange factor 3)
- VWA7 (von Willebrand factor A domain containing 7)
- WASHC3 (WASH complex subunit 3)

Down-regulated or lower (70):
APAF1, ANK2, CD47, DSP, CNIH1, PRUNE1, FBXO11, ADAMTS2, ZNF83, DEGS1, ATP5MJ, RPL39L, H2BC8, HROB, PSMG1, CYP2E1, GTF2A1, GPR25, KDSR, H2AZ2, AGPAT4, PCM1, ARHGAP26, DAXX, CD86,
COPB2, GPRASP3, BTN3A1, ELK4, CDK10, NALF2, HLA-DRA, GPATCH3, ELMO1, ATP6V0A4, ATP2A3, PPP1R15A, ZSCAN18, CRISP3, STAT5B, ACTR5, ATG12, COL5A1, JHY, ASB1, ITGB5, ARMC9, OXCT1, RPN1, CRYZ,
CCDC40, NR4A2, CD84, GYG2, NRAS, CCDC33, GNA14, IMPG1, EGFR, CHRNA5, TFDP1, GUCA2B, CHD3, NPRL2, GPR161, ZSCAN2, B4GALT7, DNAJC9, EFCAB14, FOXM1
